Gene list: Neratinib_COLO 205
Species: Homo sapiens
Database: Harmonizome dataset Tahoe Therapeutics Tahoe 100M Perturbation Atlas
Description: Neratinib perturbation in COLO 205 cell line (Tahoe Therapeutics)
Set type: drug perturbation
Association: gene-drug perturbation associations by differential expression of gene following drug perturbation
Measurement: gene expression by RNA-seq

Increased expression (100):
- TXNIP (thioredoxin interacting protein)
- DNAJC15 (DnaJ heat shock protein family (Hsp40) member C15)
- CHST11 (carbohydrate sulfotransferase 11)
- LRCH1 (leucine rich repeats and calponin homology domain containing 1)
- SLC12A2 (solute carrier family 12 member 2)
- SYNE2 (spectrin repeat containing nuclear envelope protein 2)
- PHF3 (PHD finger protein 3)
- SPATA13 (spermatogenesis associated 13)
- ABHD2 (abhydrolase domain containing 2, acylglycerol lipase)
- ARHGAP26 (Rho GTPase activating protein 26)
- TRIO (trio Rho guanine nucleotide exchange factor)
- PTBP3 (polypyrimidine tract binding protein 3)
- TOP2A (DNA topoisomerase II alpha)
- EGLN3 (egl-9 family hypoxia inducible factor 3)
- ITGA6 (integrin subunit alpha 6)
- VMP1 (vacuole membrane protein 1)
- FAT1 (FAT atypical cadherin 1)
- ATP11A (ATPase phospholipid transporting 11A)
- ANKRD17 (ankyrin repeat domain 17)
- SNTB1 (syntrophin beta 1)
- CD46 (CD46 molecule)
- ELF3 (E74 like ETS transcription factor 3)
- MBD5 (methyl-CpG binding domain protein 5)
- BCLAF1 (BCL2 associated transcription factor 1)
- ARHGAP5 (Rho GTPase activating protein 5)
- MACC1 (MET transcriptional regulator MACC1)
- RALGAPA2 (Ral GTPase activating protein catalytic subunit alpha 2)
- GMDS (GDP-mannose 4,6-dehydratase)
- MKI67 (marker of proliferation Ki-67)
- RBM39 (RNA binding motif protein 39)
- SAMD12 (sterile alpha motif domain containing 12)
- ASH1L (ASH1 like histone lysine methyltransferase)
- LRBA (LPS responsive beige-like anchor protein)
- NKD1 (NKD inhibitor of Wnt signaling pathway 1)
- ZMYND8 (zinc finger MYND-type containing 8)
- TMEM87A (transmembrane protein 87A)
- ZKSCAN1 (zinc finger with KRAB and SCAN domains 1)
- CYP3A5 (cytochrome P450 family 3 subfamily A member 5)
- RUNX1 (RUNX family transcription factor 1)
- CMPK1 (cytidine/uridine monophosphate kinase 1)
- CREB3L2 (cAMP responsive element binding protein 3 like 2)
- ERBIN (erbb2 interacting protein)
- CCDC146 (coiled-coil domain containing 146)
- AHI1 (Abelson helper integration site 1)
- CPEB4 (cytoplasmic polyadenylation element binding protein 4)
- RNF149 (ring finger protein 149)
- DSPP (dentin sialophosphoprotein)
- KLF3 (KLF transcription factor 3)
- MAP3K1 (mitogen-activated protein kinase kinase kinase 1)
- STK24 (serine/threonine kinase 24)
- NFAT5 (nuclear factor of activated T cells 5)
- IL20RA (interleukin 20 receptor subunit alpha)
- ZDHHC20 (zDHHC palmitoyltransferase 20)
- CENPF (centromere protein F)
- RBM25 (RNA binding motif protein 25)
- VOPP1 (VOPP1 WW domain binding protein)
- EPSTI1 (epithelial stromal interaction 1)
- CARMIL1 (capping protein regulator and myosin 1 linker 1)
- CUX1 (cut like homeobox 1)
- PPP1R12B (protein phosphatase 1 regulatory subunit 12B)
- ATP1A4 (ATPase Na+/K+ transporting subunit alpha 4)
- UTY (ubiquitously transcribed tetratricopeptide repeat containing, Y-linked)
- ABCA1 (ATP binding cassette subfamily A member 1)
- JAK1 (Janus kinase 1)
- PHLDA1 (pleckstrin homology like domain family A member 1)
- SACK1B (scaffolding CK1 anchoring protein B)
- LYZ (lysozyme)
- PIK3CB (phosphatidylinositol-4,5-bisphosphate 3-kinase catalytic subunit beta)
- PROX1 (prospero homeobox 1)
- IGF1R (insulin like growth factor 1 receptor)
- PATJ (PATJ crumbs cell polarity complex component)
- NDFIP2 (Nedd4 family interacting protein 2)
- LIMA1 (LIM domain and actin binding 1)
- TMEM123 (transmembrane protein 123)
- ASPM (assembly factor for spindle microtubules)
- HCN1 (hyperpolarization activated cyclic nucleotide gated potassium channel 1)
- RAPH1 (Ras association (RalGDS/AF-6) and pleckstrin homology domains 1)
- HDAC8 (histone deacetylase 8)
- TMC5 (transmembrane channel like 5)
- EPHB2 (EPH receptor B2)
- LPP (LIM domain containing preferred translocation partner in lipoma)
- MED13 (mediator complex subunit 13)
- PLOD2 (procollagen-lysine,2-oxoglutarate 5-dioxygenase 2)
- B4GALT5 (beta-1,4-galactosyltransferase 5)
- TUFT1 (tuftelin 1)
- RAD51B (RAD51 paralog B)
- GOLM2 (golgi membrane protein 2)
- PANK3 (pantothenate kinase 3)
- RHOBTB3 (Rho related BTB domain containing 3)
- TNXB (tenascin XB)
- SORBS1 (sorbin and SH3 domain containing 1)
- MYSM1 (Myb like, SWIRM and MPN domains 1)
- DYM (dymeclin)
- ARHGEF10L (Rho guanine nucleotide exchange factor 10 like)
- C6orf62 (chromosome 6 open reading frame 62)
- SH3RF1 (SH3 domain containing ring finger 1)
- SUDS3 (SIN3A corepressor complex component SDS3)
- PDXDC1 (pyridoxal dependent decarboxylase domain containing 1)
- SF3B1 (splicing factor 3b subunit 1)
- LDHA (lactate dehydrogenase A)

Decreased expression (100):
TPT1, LMO7, GCLC, HSP90B1, GAPDH, HSPA5, EZR, FTH1, ANXA2, RPS6, MBNL2, RAB7A, P4HB, RPLP1, FNDC3B, EGR1, RPL35A, ERN1, RPL23, IFI6, RPL34, RPL19, TMSB10, UBC, EIF1,
XAF1, ERC2, SEC31A, RPS19, ANKHD1, TRERF1, NDRG1, LOC112694756, TBC1D22A, HLA-B, RNF213, RPL37A, RPS24, BLZF1, SLC38A1, ERO1A, ATF4, RPL12, RPS27, WSB1, FTL, S100A10, RPL26, SLC7A1, AHNAK,
NCKAP5, RPL11, RPS8, NT5C3A, MUC20, INTS6, S100P, LCN2, SUCO, RSF1, C6orf132, AP3B1, IRF1, RPS3, HLA-C, RPS17, MT2A, ZSWIM6, MORF4L2, DNAJC3, PHACTR4, BAIAP2L1, UGDH, POLR2A, IRS2,
HM13, FRMD5, PDIA3, RBCK1, GCC2, SDC4, KRT8, TJP1, KLF6, LMNA, EFNB2, RACK1, RPL31, PDLIM5, ANXA1, NSMCE2, AREG, STX5, LRRFIP1, RPL38, ISG15, HKDC1, IFI27, MCL1, ZNF207
